Gene set: tomatidine-1754
Species: Homo sapiens
Database: Harmonizome dataset CMAP Signatures of Differentially Expressed Genes for Small Molecules
Set type: small molecule perturbation
Association: gene-small molecule associations by differential expression of gene following small molecule perturbation
Measurement: gene expression by microarray

Increased expression (100):
- ARFRP1 (ARF related protein 1)
- CES2 (carboxylesterase 2)
- MB (myoglobin)
- ENTR1 (endosome associated trafficking regulator 1)
- RAB30 (RAB30, member RAS oncogene family)
- ENG (endoglin)
- TSR2 (TSR2 ribosome maturation factor)
- SCAF4 (SR-related CTD associated factor 4)
- ITGB5 (integrin subunit beta 5)
- MT1H (metallothionein 1H)
- HLA-DOA (major histocompatibility complex, class II, DO alpha)
- HLCS (holocarboxylase synthetase)
- HOOK2 (hook microtubule tethering protein 2)
- SSX2IP (SSX family member 2 interacting protein)
- CA7 (carbonic anhydrase 7)
- PLCB2 (phospholipase C beta 2)
- TRMT61A (tRNA methyltransferase 61A)
- CNTN1 (contactin 1)
- FLRT2 (fibronectin leucine rich transmembrane protein 2)
- LRRN2 (leucine rich repeat neuronal 2)
- PHEX (phosphate regulating endopeptidase X-linked)
- NAAA (N-acylethanolamine acid amidase)
- FBXO42 (F-box protein 42)
- SHROOM2 (shroom family member 2)
- SNAPC4 (small nuclear RNA activating complex polypeptide 4)
- TOX4 (TOX high mobility group box family member 4)
- TCN1 (transcobalamin 1)
- GDPD3 (glycerophosphodiester phosphodiesterase domain containing 3)
- RAB26 (RAB26, member RAS oncogene family)
- HDAC5 (histone deacetylase 5)
- AKAP17A (A-kinase anchoring protein 17A)
- MINDY1 (MINDY lysine 48 deubiquitinase 1)
- NDRG2 (NDRG family member 2)
- MBOAT7 (membrane bound acylglycerophosphatidylinositol O-acyltransferase MBOAT7)
- RETREG1 (reticulophagy regulator 1)
- CLCN7 (Cl-/H+ antiporter 7)
- ITIH2 (inter-alpha-trypsin inhibitor heavy chain 2)
- FKBP2 (FKBP prolyl isomerase 2)
- ZNF778 (zinc finger protein 778)
- EPS8L1 (EPS8 signaling adaptor L1)
- UPK1A (uroplakin 1A)
- ACOT11 (acyl-CoA thioesterase 11)
- GFOD2 (Gfo/Idh/MocA-like oxidoreductase domain containing 2)
- PEX10 (peroxisomal biogenesis factor 10)
- MYO15B (myosin XVB)
- ZNF764 (zinc finger protein 764)
- INA (internexin neuronal intermediate filament protein alpha)
- OGFR (opioid growth factor receptor)
- ZSCAN32 (zinc finger and SCAN domain containing 32)
- BTF3P12 (basic transcription factor 3 pseudogene 12)
- SLC9A1 (solute carrier family 9 member A1)
- CD3D (CD3 delta subunit of T-cell receptor complex)
- FNDC3A (fibronectin type III domain containing 3A)
- SLC37A4 (solute carrier family 37 member 4)
- ZDHHC18 (zDHHC palmitoyltransferase 18)
- ZNF460 (zinc finger protein 460)
- ZC2HC1A (zinc finger C2HC-type containing 1A)
- ADCY6 (adenylate cyclase 6)
- MT1E (metallothionein 1E)
- ARHGAP1 (Rho GTPase activating protein 1)
- NSD3 (nuclear receptor binding SET domain protein 3)
- DHX38 (DEAH-box helicase 38)
- LUZP1 (leucine zipper protein 1)
- EXD2 (exonuclease 3'-5' domain containing 2)
- GPR27 (G protein-coupled receptor 27)
- LILRB3 (leukocyte immunoglobulin like receptor B3)
- MAD2L1BP (MAD2L1 binding protein)
- DIP2C (DIP2 acetate--CoA ligase C (putative))
- TGIF2 (TGFB induced factor homeobox 2)
- TCP11L1 (t-complex 11 like 1)
- TMEM70 (transmembrane protein 70)
- CHPF (chondroitin polymerizing factor)
- CACNG4 (calcium voltage-gated channel auxiliary subunit gamma 4)
- PTPA (protein phosphatase 2 phosphatase activator)
- POLD4 (DNA polymerase delta 4, accessory subunit)
- PSKH1 (protein serine kinase H1)
- FASTK (Fas activated serine/threonine kinase)
- SLC11A1 (solute carrier family 11 member 1)
- MT1G (metallothionein 1G)
- ARTN (artemin)
- MUC2 (mucin 2, oligomeric mucus/gel-forming)
- TRAPPC12 (trafficking protein particle complex subunit 12)
- RFNG (RFNG O-fucosylpeptide 3-beta-N-acetylglucosaminyltransferase)
- ELMO2 (engulfment and cell motility 2)
- SGK2 (serum/glucocorticoid regulated kinase 2)
- MMACHC (metabolism of cobalamin associated C)
- DOCK4 (dedicator of cytokinesis 4)
- WWP2 (WW domain containing E3 ubiquitin protein ligase 2)
- INO80D (INO80 complex subunit D)
- PIK3C2B (phosphatidylinositol-4-phosphate 3-kinase catalytic subunit type 2 beta)
- MTMR2 (myotubularin related protein 2)
- TCOF1 (treacle ribosome biogenesis factor 1)
- TPD52L1 (TPD52 like 1)
- INTS1 (integrator complex subunit 1)
- MT1F (metallothionein 1F)
- MLX (MAX dimerization protein MLX)
- FZR1 (fizzy and cell division cycle 20 related 1)
- TMPRSS6 (transmembrane serine protease 6)
- KDELR3 (KDEL endoplasmic reticulum protein retention receptor 3)
- CADM3 (cell adhesion molecule 3)

Decreased expression (100):
CLDN15, MAK16, PIGA, PRCC, RPS14P3, BBOF1, WDR13, BCAT1, EDEM2, PARG, MFSD11, CS, ACAT2, ZNF140, TMEM164, HDAC4, KDM7A, RPL13P5, HAGH, ATXN2, NUDT2, CDK8, MON1B, NFE2, ADGRA3,
PTOV1, GNA15, F3, RLIG1, ZNF197, MIS18BP1, LMBR1L, STAU2, RAB11FIP1, MINDY3, TRAF6, MYL12A, EFHC1, ZNF350, NFKBIL1, ESYT1, PIN1, IL24, TOPORS, ADAM23, TMEM156, IGKV1D-13, BCOR, PGPEP1, NRGN,
FES, CD9, TMEM45A, ITGAX, NUDT13, MTRF1, C11orf68, CCDC25, RNF11, CMPK1, PRRG1, GTF2I, MEX3C, PEPD, RPS10P5, FAM222B, PKD2, DRD5, PRKRIP1, PEX26, MBIP, CHRNB2, NUCB2, BARD1, KCTD3,
NRBF2, PPP1R13L, IRAK4, DERL2, OR1D2, COMMD9, MAEA, TMA16, LSP1, TNFSF14, ZNF529, MGAT1, FBXO5, DYNC1LI1, SEC22A, BCL10, RAB1B, ACIN1, SERTAD3, AHR, SNX15, USE1, ANKRD46, C1D, PSTPIP1
